# NDC80

Organism: Homo sapiens
Source: Harmonizome dataset LINCS L1000 CMAP CRISPR Knockout Consensus Signatures
Set type: gene perturbation
Association: gene-gene associations by differential expression of gene A following perturbation of gene B
Measurement: gene expression by L1000 assay

NDC80 kinetochore complex component. This gene encodes a component of the NDC80 kinetochore complex. The encoded protein consists of an N-terminal microtubule binding domain and a C-terminal coiled-coiled domain that interacts with other components of the complex. This protein functions to organize and stabilize microtubule-kinetochore interactions and is required for proper chromosome segregation. [provided by RefSeq, Oct 2011] (NCBI Entrez Gene Database, 10403)

Increased expression (250):
SSBP2, CDCA4, ITM2A, PRDX2, TCTA, RHOBTB3, SRSF1, ARHGDIB, BMP4, GABRE, LUC7L3, PAK1, PTPRZ1, NREP, ARGLU1, KIF20A, GRIA2, NTS, CALCA, IMPA2, PTCH1, NELL2, ZDHHC6, CXADR, CD99,
PCSK1, ITPRID2, OLFM1, PDZD2, CPB1, SELENOP, HNRNPR, MPPED2, SORL1, AUTS2, CALCB, FUBP1, PNISR, ADGRG2, RHOA, PLBD1, HNRNPA2B1, BCLAF1, HMGB1, EDNRB, USP7, LEF1, ATAD2, ATP1A1, CHI3L1,
HP, ELP1, SMC1A, PRKCB, OGT, SRSF6, PNN, ALDH1A2, ITGA6, NDNF, SLIT2, PRPF3, RAD21, MSN, FLRT3, RDX, GATM, HACD3, MGP, S100P, ITPR3, CNR1, SCAMP1, RPL10, HNRNPA3,
TLK2, PODXL, MAN2A1, EIF1AX, MSL2, RESF1, F13A1, TRIM44, HNRNPK, SPC25, CPD, NQO2, GPC4, TPM4, PDZK1IP1, IPO5, DDX39A, ANOS1, CEP55, DAPK1, NOP56, ID4, COL1A2, RUFY3, MRPS30,
SLC4A4, KIF23, NEAT1, PAXBP1, MATN2, PAFAH1B1, HHEX, CREBZF, NKTR, ZMYND11, DCHS1, JARID2, CDA, SLTM, CHI3L2, CX3CR1, HNRNPH1, MCM3, HAPLN1, KLHL23, DAZAP1, REEP1, ACTC1, PLAT, RBM26,
RSRP1, PELI2, CD14, DACH1, FRS2, TENT5A, CDCA3, SRSF7, TAF9B, SLC35G2, CEACAM6, SUB1, TCIM, CCR1, SCD5, KAZN, KCTD12, VAMP1, PBX1, FOXF1, DOCK9, SECISBP2, ZNF22, HNRNPDL, GLCE,
GALNT7, GPC3, WT1, HNRNPM, MED1, TNIK, PDZK1, FRY, HNRNPH3, CANX, H2AZ2, CTSZ, NDRG1, DDX21, MAP3K4, DHRS11, NES, PRNP, ACACA, DDX5, GANAB, SNRNP70, SEPTIN10, EDF1, SPRY1,
HS3ST1, MTMR11, MSL1, XIC, CEP43, BRD2, SRSF10, EZH2, MED17, IFI44L, DLG1, YTHDC2, FZD5, TIA1, KCTD14, KBTBD11, EXOC5, KCNK3, ZNF711, CLEC2B, LIG1, DCTN4, KIF18B, DHFR, SRP72,
ARAP3, PLK1, PTPN13, TSPO, VPS28, S100A12, RSRC2, EIF4G1, BMP2, IQGAP2, COPS7A, SREK1, FOXM1, KANSL2, KIF14, TRPM3, SEMA6D, NR4A2, NLGN4X, ZNF83, ZFC3H1, TMEM45A, ZNF302, C7, RAPSN,
UBE2S, RBM39, FCGR2A, TLR2, NANOG, MS4A3, GPATCH8, SRSF5, FBXO5, APOBEC3A, KLF3-AS1, PCNA, CCNL2, IRAK1, GSTA4, ARL5A, ZBTB35, PRUNE2, PRKDC, PTP4A3, NDP, GPM6A, CAV1, DSTN, COL1A1

Decreased expression (250):
COG7, ALCAM, MSMB, CXCL12, KRT5, AREG, MT1G, ATP6V1D, IFI6, KRT15, NT5E, IFI27, RAB29, HTRA1, DIPK1A, ADIRF, GREB1, THBS2, LXN, KRT14, GABRP, TFF1, LIMS1, C14orf132, PPP3CA,
MT1E, IL1R1, MT1X, MT1F, ISG20, NUPR1, SPOCK1, YPEL5, BLNK, SRPX, CLEC3B, MICAL2, SDC1, APOD, GADD45A, NEDD9, NPC2, ICA1, CTSD, BASP1, THBS1, MXRA7, GNAS, CDH1, TP53I3,
TM7SF2, INHBA, SPRED2, SGK1, HLA-DQA1, SCGB2A1, CCN5, FAM171A1, GPNMB, RRAS2, MLF1, ECM1, SYT17, EFHD1, ABAT, MT1HL1, CLDN3, PDGFRA, ASPN, BBOF1, LCN2, OPN3, UBE2L6, RRAGD, CD9,
ACTA2, MME, MVP, HSPA2, TSNAX, GPX1, CREBL2, GDF15, MT1M, CLDN7, FTH1, NPIPB3, GLUD1, PENK, SFRP4, ACP5, CDKN1A, MUC5AC, PHYH, DLK1, MT1H, AMIGO2, RBM47, LITAF, TSPYL5,
TUBA1A, SEMA3C, SDC4, GPR137B, CAMK2N1, IFT27, BCL2A1, SAT1, GMPR, MLPH, IGFBP2, VTCN1, IPO13, BICC1, PEG10, UROD, SLC2A10, ATP6V1H, WDR7, RGS10, CLMN, C1orf54, LCMT1, KRT81, HSPH1,
VPS41, SEMA5A, PRAME, COMP, DNALI1, PRSS8, EMX2, ROBO1, KRT13, CD44, PROM1, TPPP3, NNMT, CRYM, DDAH1, IGFBP5, LBH, SSR3, SP100, VEGFC, AGTR1, STC2, PPP1R7, CD74, DCXR,
TST, MDK, IRF6, BMP7, MINPP1, IRF9, LPAR1, COA3, ATP6V0D1, PALLD, CES1, CMAHP, CAST, ARMCX1, TNNT1, GSTM3, GEM, GPX4, PDGFRL, MFAP5, IL1RN, CYP27B1, MYB, GNG11, CEP15,
SUGCT, ALDH3B1, MNAT1, POLDIP2, ELK3, ASXL2, BPIFA1, NANS, PTP4A1, KYNU, ADH1B, RASSF2, SWAP70, IL1B, PLA2G4A, SURF1, CEL, CYB5R1, SH3BGR, FOS, COCH, ACTN1, CNN1, DAXX, ACVR2A,
EIF5A, GALNT1, RRAGC, COPG1, ADD3, TAF10, CTSS, AVPI1, TBPL1, CSTA, EXOSC4, DCN, ZFP36L2, PXDC1, SERPINF1, LRRC15, GALC, ERLIN2, PBLD, SUPV3L1, ECI2, NEU1, IFT25, POPDC3, EAF2,
ZDHHC4, FAM114A1, FUCA1, SNX3, TRIM8, GPD1L, PCSK1N, CD79B, PIGR, DRC9, CRELD2, TFPI2, GAS6, RARRES1, CELSR2, WBP1L, PLA2G7, SQOR, CRABP1, ADCY1, SPATS2, UBFD1, LOXL1, DNAAF1, PERP

Link: https://ncbi.nlm.nih.gov/gene/10403
